Organism: Homo sapiens
Source: Harmonizome dataset NIBR DRUG-seq U2OS MoA Box Gene Expression Profiles
Set type: drug perturbation
Association: gene-drug perturbation associations by differential expression of gene following drug perturbation
Measurement: gene expression by RNA-seq

Increased expression (22):
CDC20, PPDPF, RPL18A, RPS27, LGALS1, PHPT1, NDUFA11, TMEM258, NDUFA13, RPS15A, RHOG, C19orf33, NDUFB11, SF3B6, ATP5MF, ROMO1, RPL19, RPS5, COX5B, COX8A, PSMD12, RNF39

Decreased expression (78):
- INTS9 (integrator complex subunit 9)
- CYB561A3 (cytochrome b561 family member A3)
- ARL8B (ARF like GTPase 8B)
- STAMBP (STAM binding protein)
- RBM28 (RNA binding motif protein 28)
- STXBP6 (syntaxin binding protein 6)
- SERINC3 (serine incorporator 3)
- GLRX5 (glutaredoxin 5)
- MB21D2 (Mab-21 domain containing 2)
- MRPL15 (mitochondrial ribosomal protein L15)
- RGMB (repulsive guidance molecule BMP co-receptor b)
- PHIP (PHIP subunit of CUL4-Ring ligase complex)
- CUL2 (cullin 2)
- DCPS (decapping enzyme, scavenger)
- ETV4 (ETS variant transcription factor 4)
- PDSS1 (decaprenyl diphosphate synthase subunit 1)
- DNAJB6 (DnaJ heat shock protein family (Hsp40) member B6)
- NDUFB5 (NADH:ubiquinone oxidoreductase subunit B5)
- MAGEC1 (MAGE family member C1)
- PGM1 (phosphoglucomutase 1)
- DUSP14 (dual specificity phosphatase 14)
- DSTYK (dual serine/threonine and tyrosine protein kinase)
- MSH2 (mutS homolog 2)
- ACSL1 (acyl-CoA synthetase long chain family member 1)
- CEBPB (CCAAT enhancer binding protein beta)
- RNF7 (ring finger protein 7)
- SDF2 (stromal cell derived factor 2)
- IRF1 (interferon regulatory factor 1)
- AK4 (adenylate kinase 4)
- RHOQ (ras homolog family member Q)
- CTDP1 (CTD phosphatase 1)
- SRD5A1 (steroid 5 alpha-reductase 1)
- DUSP12 (dual specificity phosphatase 12)
- MARVELD1 (MARVEL domain containing 1)
- REV1 (REV1 DNA directed polymerase)
- ZFR (zinc finger RNA binding protein)
- PXDC1 (PX domain containing 1)
- MTHFD1L (methylenetetrahydrofolate dehydrogenase (NADP+ dependent) 1 like)
- CDK5RAP2 (CDK5 regulatory subunit associated protein 2)
- PDCD6IP (programmed cell death 6 interacting protein)
- FHL2 (four and a half LIM domains 2)
- MTPN (myotrophin)
- CRLF3 (cytokine receptor like factor 3)
- TMEM115 (transmembrane protein 115)
- TBCD (tubulin folding cofactor D)
- CMAS (cytidine monophosphate N-acetylneuraminic acid synthetase)
- RANBP9 (RAN binding protein 9)
- NXF1 (nuclear RNA export factor 1)
- WLS (Wnt ligand secretion mediator)
- UNC45A (unc-45 myosin chaperone A)
- PPP2R5D (protein phosphatase 2 regulatory subunit B'delta)
- FAM156B (family with sequence similarity 156 member B)
- TARDBP (TAR DNA binding protein)
- CCN2 (cellular communication network factor 2)
- TTC7B (tetratricopeptide repeat domain 7B)
- SBDS (SBDS ribosome maturation factor)
- TPM4 (tropomyosin 4)
- NCKAP1 (NCK associated protein 1)
- DCAF4 (DDB1 and CUL4 associated factor 4)
- GXYLT1 (glucoside xylosyltransferase 1)
- GNPNAT1 (glucosamine-phosphate N-acetyltransferase 1)
- EIF2S1 (eukaryotic translation initiation factor 2 subunit alpha)
- HNRNPM (heterogeneous nuclear ribonucleoprotein M)
- FOXD1 (forkhead box D1)
- GGA2 (golgi associated, gamma adaptin ear containing, ARF binding protein 2)
- LRRC57 (leucine rich repeat containing 57)
- TRAK2 (trafficking kinesin protein 2)
- TPTEP2-CSNK1E (TPTEP2-CSNK1E readthrough)
- TOPBP1 (DNA topoisomerase II binding protein 1)
- CAMK2D (calcium/calmodulin dependent protein kinase II delta)
- TAGLN (transgelin)
- HNRNPF (heterogeneous nuclear ribonucleoprotein F)
- DDX3X (DEAD-box helicase 3 X-linked)
- GJA1 (gap junction protein alpha 1)
- DAZAP2 (DAZ associated protein 2)
- CAP1 (cyclase associated actin cytoskeleton regulatory protein 1)
- RARA (retinoic acid receptor alpha)
- PIMREG (PICALM interacting mitotic regulator)

Gene set: BE-42-IC00_0.01uM
Dose=0.01uM, Zygosporin A, actin polymerization targeting ACTA1 (Novartis, 6419417)
Link: https://pubchem.ncbi.nlm.nih.gov/compound/6419417
